Organism: Homo sapiens
Source: Enrichr library LINCS L1000 Chem Pert
Set type: genes differentially expressed after treatment with a drug or compound
Resource: https://clue.io/

Up-regulated or higher (131):
- DKK3 (dickkopf Wnt signaling pathway inhibitor 3)
- CHRNG (cholinergic receptor nicotinic gamma subunit)
- HS2ST1 (heparan sulfate 2-O-sulfotransferase 1)
- ADM (adrenomedullin)
- JPH3 (junctophilin 3)
- CRYZ (crystallin zeta)
- HUNK (hormonally up-regulated Neu-associated kinase)
- ENDOD1 (endonuclease domain containing 1)
- POP4 (POP4 ribonuclease P/MRP subunit)
- AFF1 (ALF transcription elongation factor 1)
- TAF1A (TATA-box binding protein associated factor, RNA polymerase I subunit A)
- NRG1 (neuregulin 1)
- CAPN5 (calpain 5)
- NPM1 (nucleophosmin 1)
- BTF3P11 (basic transcription factor 3 pseudogene 11)
- GREM1 (gremlin 1, DAN family BMP antagonist)
- ENTREP3 (endosomal transmembrane epsin interactor 3)
- ZNF451 (zinc finger protein 451)
- NPR2 (natriuretic peptide receptor 2)
- CAV1 (caveolin 1)
- ACACA (acetyl-CoA carboxylase alpha)
- EXD3 (exonuclease 3'-5' domain containing 3)
- CAPN1 (calpain 1)
- PPP1R17 (protein phosphatase 1 regulatory subunit 17)
- AFM (afamin)
- ABR (ABR activator of RhoGEF and GTPase)
- NVL (nuclear VCP like)
- CDC14A (cell division cycle 14A)
- GABRA6 (gamma-aminobutyric acid type A receptor subunit alpha6)
- QKI (QKI, KH domain containing RNA binding)
- CEBPD (CCAAT enhancer binding protein delta)
- ACAN (aggrecan)
- ARHGEF17 (Rho guanine nucleotide exchange factor 17)
- TRAP1 (TNF receptor associated protein 1)
- AGK (acylglycerol kinase)
- PQBP1 (polyglutamine binding protein 1)
- ERO1B (endoplasmic reticulum oxidoreductase 1 beta)
- GUF1 (GTP binding elongation factor GUF1)
- H2BC8 (H2B clustered histone 8)
- FUBP1 (far upstream element binding protein 1)
- CNTN2 (contactin 2)
- ALDH1L1 (aldehyde dehydrogenase 1 family member L1)
- PNP (purine nucleoside phosphorylase)
- IFNGR1 (interferon gamma receptor 1)
- VIPAS39 (VPS33B interacting protein, apical-basolateral polarity regulator, spe-39 homolog)
- POU5F1P4 (POU class 5 homeobox 1 pseudogene 4)
- HOXD1 (homeobox D1)
- MCM3 (minichromosome maintenance complex component 3)
- GCG (glucagon)
- CA14 (carbonic anhydrase 14)
- SMAD3 (SMAD family member 3)
- PEX5L (peroxisomal biogenesis factor 5 like)
- HUS1 (HUS1 checkpoint clamp component)
- FUS (FUS DNA/RNA binding protein)
- HSPA1L (heat shock protein family A (Hsp70) member 1 like)
- EXT2 (exostosin glycosyltransferase 2)
- CSF2 (colony stimulating factor 2)
- LMO4 (LIM domain only 4)
- JPT2 (Jupiter microtubule associated homolog 2)
- RIT1 (Ras like without CAAX 1)
- ANXA2P1 (annexin A2 pseudogene 1)
- TBC1D1 (TBC1 domain family member 1)
- GABBR2 (gamma-aminobutyric acid type B receptor subunit 2)
- KCNN4 (potassium calcium-activated channel subfamily N member 4)
- COPS2 (COP9 signalosome subunit 2)
- CAPRIN1 (cell cycle associated protein 1)
- PSMB5 (proteasome 20S subunit beta 5)
- NRIP3 (nuclear receptor interacting protein 3)
- BRD3OS (BRD3 opposite strand)
- MARS1 (methionyl-tRNA synthetase 1)
- LSM14A (LSM14A mRNA processing body assembly factor)
- DNAJC6 (DnaJ heat shock protein family (Hsp40) member C6)
- NFATC4 (nuclear factor of activated T cells 4)
- FBXO11 (F-box protein 11)
- CASP6 (caspase 6)
- ACTG1 (actin gamma 1)
- DCAF6 (DDB1 and CUL4 associated factor 6)
- PPIA (peptidylprolyl isomerase A)
- ALG12 (ALG12 alpha-1,6-mannosyltransferase)
- RELB (RELB proto-oncogene, NF-kB subunit)
- HSPB1 (heat shock protein family B (small) member 1)
- SCCPDH (saccharopine dehydrogenase (putative))
- ABI2 (abl interactor 2)
- BHLHE40 (basic helix-loop-helix family member e40)
- PROM1 (prominin 1)
- JAG2 (jagged canonical Notch ligand 2)
- GZMK (granzyme K)
- ATP2B1 (ATPase plasma membrane Ca2+ transporting 1)
- CACNB2 (calcium voltage-gated channel auxiliary subunit beta 2)
- EDA (ectodysplasin A)
- AKAP13 (A-kinase anchoring protein 13)
- FBLN1 (fibulin 1)
- NOS3 (nitric oxide synthase 3)
- PRR14 (proline rich 14)
- MTCL1 (microtubule crosslinking factor 1)
- CNTN5 (contactin 5)
- CYP3A4 (cytochrome P450 family 3 subfamily A member 4)
- ANXA2P2 (annexin A2 pseudogene 2)
- GZMH (granzyme H)
- RTL8C (retrotransposon Gag like 8C)
- CD47 (CD47 molecule)
- KIF2C (kinesin family member 2C)
- ABCF2 (ATP binding cassette subfamily F member 2)
- ATXN1 (ataxin 1)
- CCND2 (cyclin D2)
- EMC7 (ER membrane protein complex subunit 7)
- ZWILCH (zwilch kinetochore protein)
- ADAP1 (ArfGAP with dual PH domains 1)
- CAV2 (caveolin 2)
- TCP11L1 (t-complex 11 like 1)
- CYLD (CYLD lysine 63 deubiquitinase)
- AQP1 (aquaporin 1 (Colton blood group))
- KIAA0753 (KIAA0753)
- TP53 (tumor protein p53)
- ETV2 (ETS variant transcription factor 2)
- PPFIBP1 (PPFIB scaffold protein 1)
- BTD (biotinidase)
- RAE1 (ribonucleic acid export 1)
- GREM2 (gremlin 2, DAN family BMP antagonist)
- CTNNAL1 (catenin alpha like 1)
- RAD50 (RAD50 double strand break repair protein)
- GRIK1 (glutamate ionotropic receptor kainate type subunit 1)
- SLC25A46 (solute carrier family 25 member 46)
- TAF1D (TATA-box binding protein associated factor, RNA polymerase I subunit D)
- IKBKB (inhibitor of nuclear factor kappa B kinase subunit beta)
- APAF1 (apoptotic peptidase activating factor 1)
- ID2 (inhibitor of DNA binding 2)
- SKP1 (S-phase kinase associated protein 1)
- LINC00472 (long independently transcribed non-coding RNA 472)
- DTX2 (deltex E3 ubiquitin ligase 2)
- ATP2C1 (ATPase secretory pathway Ca2+ transporting 1)

Down-regulated or lower (126):
- CSRNP2 (cysteine and serine rich nuclear protein 2)
- MBTPS1 (membrane bound transcription factor peptidase, site 1)
- FOLH1 (folate hydrolase 1)
- EPHA4 (EPH receptor A4)
- KIF14 (kinesin family member 14)
- CASK (calcium/calmodulin dependent serine protein kinase)
- ASTN1 (astrotactin 1)
- CDKL5 (cyclin dependent kinase like 5)
- CLTA (clathrin light chain A)
- CSRP2 (cysteine and glycine rich protein 2)
- GRIN2C (glutamate ionotropic receptor NMDA type subunit 2C)
- CCT5 (chaperonin containing TCP1 subunit 5)
- LAGE3 (L antigen family member 3)
- ADH5 (alcohol dehydrogenase 5 (class III), chi polypeptide)
- ANKHD1 (ankyrin repeat and KH domain containing 1)
- CETP (cholesteryl ester transfer protein)
- CHST3 (carbohydrate sulfotransferase 3)
- HLA-B (major histocompatibility complex, class I, B)
- ALOX12 (arachidonate 12-lipoxygenase, 12S type)
- GRN (granulin precursor)
- CDK7 (cyclin dependent kinase 7)
- ADAM3A (ADAM metallopeptidase domain 3A (pseudogene))
- CDC16 (cell division cycle 16)
- ZNF79 (zinc finger protein 79)
- JMJD7 (jumonji domain containing 7)
- GARNL3 (GTPase activating Rap/RanGAP domain like 3)
- EED (embryonic ectoderm development)
- DNAJC9 (DnaJ heat shock protein family (Hsp40) member C9)
- AKAP17A (A-kinase anchoring protein 17A)
- FGFR3 (fibroblast growth factor receptor 3)
- CILP (cartilage intermediate layer protein)
- BTD (biotinidase)
- SACK1E (scaffolding CK1 anchoring protein E)
- GPER1 (G protein-coupled estrogen receptor 1)
- CD86 (CD86 molecule)
- MICALL1 (MICAL like 1)
- CCL8 (C-C motif chemokine ligand 8)
- GFI1B (growth factor independent 1B transcriptional repressor)
- CCNF (cyclin F)
- GGNBP2 (gametogenetin binding protein 2)
- FLJ42627 (uncharacterized LOC645644)
- EXOSC5 (exosome component 5)
- ANKLE2 (ankyrin repeat and LEM domain containing 2)
- ARL1 (ARF like GTPase 1)
- CFLAR (CASP8 and FADD like apoptosis regulator)
- DEGS1 (delta 4-desaturase, sphingolipid 1)
- ADCY1 (adenylate cyclase 1)
- DNPH1 (2'-deoxynucleoside 5'-phosphate N-hydrolase 1)
- ARHGAP26 (Rho GTPase activating protein 26)
- KNOP1 (lysine rich nucleolar protein 1)
- TMEM258 (transmembrane protein 258)
- PTPRC (protein tyrosine phosphatase receptor type C)
- C6orf47 (chromosome 6 open reading frame 47)
- OXCT1 (3-oxoacid CoA-transferase 1)
- CHRNA3 (cholinergic receptor nicotinic alpha 3 subunit)
- GDF10 (growth differentiation factor 10)
- ALOX12B (arachidonate 12-lipoxygenase, 12R type)
- CNOT4 (CCR4-NOT transcription complex subunit 4)
- DLX4 (distal-less homeobox 4)
- GAPDH (glyceraldehyde-3-phosphate dehydrogenase)
- APC2 (APC regulator of Wnt signaling pathway 2)
- BCL2L1 (BCL2 like 1)
- AGGF1 (angiogenic factor with G-patch and FHA domains 1)
- CNOT2 (CCR4-NOT transcription complex subunit 2)
- DRC4 (dynein regulatory complex subunit 4)
- HADHA (hydroxyacyl-CoA dehydrogenase trifunctional multienzyme complex subunit alpha)
- CR2 (complement C3d receptor 2)
- EPS8L2 (EPS8 signaling adaptor L2)
- CROCC (ciliary rootlet coiled-coil, rootletin)
- BFSP2 (beaded filament structural protein 2)
- CIZ1 (CDKN1A interacting zinc finger protein 1)
- SLC35F6 (solute carrier family 35 member F6)
- AMH (anti-Mullerian hormone)
- GABPB1 (GA binding protein transcription factor subunit beta 1)
- ASNS (asparagine synthetase (glutamine-hydrolyzing))
- NOTCH1 (notch receptor 1)
- FXR1 (FMR1 autosomal homolog 1)
- FGF2 (fibroblast growth factor 2)
- ARAP3 (ArfGAP with RhoGAP domain, ankyrin repeat and PH domain 3)
- BMP1 (bone morphogenetic protein 1)
- IKBKE (inhibitor of nuclear factor kappa B kinase subunit epsilon)
- NENF (neudesin neurotrophic factor)
- USP7 (ubiquitin specific peptidase 7)
- CYP2C9 (cytochrome P450 family 2 subfamily C member 9)
- AIMP2 (aminoacyl tRNA synthetase complex interacting multifunctional protein 2)
- SCRN1 (secernin 1)
- APBA2 (amyloid beta precursor protein binding family A member 2)
- CLSTN1 (calsyntenin 1)
- FXYD3 (FXYD domain containing ion transport regulator 3)
- DOT1L (DOT1 like histone lysine methyltransferase)
- SMC4 (structural maintenance of chromosomes 4)
- PPP1R13B (protein phosphatase 1 regulatory subunit 13B)
- PTK2 (protein tyrosine kinase 2)
- DPY19L2P2 (DPY19L2 pseudogene 2)
- PRPF18 (pre-mRNA processing factor 18)
- ADAMTS7 (ADAM metallopeptidase with thrombospondin type 1 motif 7)
- GGTLC2 (gamma-glutamyltransferase light chain 2)
- FASTK (Fas activated serine/threonine kinase)
- ADCK2 (aarF domain containing kinase 2)
- H2AC6 (H2A clustered histone 6)
- ICAM1 (intercellular adhesion molecule 1)
- CHMP6 (charged multivesicular body protein 6)
- ALOX15B (arachidonate 15-lipoxygenase type B)
- TOR1A (torsin family 1 member A)
- PCMT1 (protein-L-isoaspartate (D-aspartate) O-methyltransferase)
- CDH18 (cadherin 18)
- GPX7 (glutathione peroxidase 7)
- COASY (Coenzyme A synthase)
- MAPK13 (mitogen-activated protein kinase 13)
- B3GAT3 (beta-1,3-glucuronyltransferase 3)
- ASS1 (argininosuccinate synthase 1)
- GPC4 (glypican 4)
- EIF3H (eukaryotic translation initiation factor 3 subunit H)
- INSIG1 (insulin induced gene 1)
- BCL6 (BCL6 transcription repressor)
- ACTR5 (actin related protein 5)
- DDX5 (DEAD-box helicase 5)
- ADAM5 (ADAM metallopeptidase domain 5 (pseudogene))
- ATP6V1A (ATPase H+ transporting V1 subunit A)
- PAFAH1B1 (platelet activating factor acetylhydrolase 1b regulatory subunit 1)
- TENT4A (terminal nucleotidyltransferase 4A)
- GUCY1A2 (guanylate cyclase 1 soluble subunit alpha 2)
- ANO10 (anoctamin 10)
- AKR7A2 (aldo-keto reductase family 7 member A2)
- ATG4B (autophagy related 4B cysteine peptidase)
- BDH2 (3-hydroxybutyrate dehydrogenase 2)

Set: CPC006 PC3 24H-azd8055-10.0
